# MDL-73005EF

Organism: Homo sapiens
Source: Enrichr library LINCS L1000 Chem Pert Consensus Sigs
Set type: genes differentially expressed after treatment with a drug or compound
Resource: https://maayanlab.cloud/sigcom-lincs/#/Download

Up-regulated or higher (243):
ABCE1 ADCY9 AEBP1 AHR AKR7A2 AMMECR1 ANGPTL2 APOC1 APOD ARL5A ARMCX1 ASF1A ASS1 ATF1 ATP5ME AXL AZGP1 BAD BCHE BMPR1A BPHL C1D C2CD2 CALML5 CAMSAP2
CAPN2 CCDC59 CCL5 CCL8 CD1E CDC20 CDSN CDYL CEP76 CFH CGA CHN2 CILP CKS2 CLDN4 CLEC3B CLGN CNIH4 CNPY3 COL10A1 COL16A1 COL2A1 COL3A1 COL6A2 COMP
CPB1 CPE CPVL CST6 CTH CTPS1 CTSK CX3CR1 CXCL10 CXCL11 CXCL13 CXCL9 CYTL1 DCLK1 DCN DEGS1 DIMT1 DMAC2L DNAAF2 DNAJA3 DNM1L DPP4 DPYSL3 DSC1 DSP
EAPP ECM2 EEF1E1 EIF4E ENPP1 ESR1 ETNK1 EXT1 F5 FBXO11 FBXO28 FCER1G FGL2 FLG FOXA1 FRZB FST FUT1 GAS1 GINS1 GPR88 HAUS3 HIGD1A HLA-DQA1 HLA-DQB1
HOMER2 HOXB13 HSD17B1 HSD17B2 HSD17B6 HSPA6 HSPB8 IFIT1 INSM1 JADE3 JCHAIN KAZN KCNS3 KLHL23 KLK2 LDHA LIMA1 LPAR6 LRRC15 LSM5 LUM LYZ MAIP1 MAP4K5 MCM6
MFAP5 MINPP1 MMP2 MNAT1 MNDA MOSPD1 MRPL20 MRPS15 MRPS35 MS4A6A MSMB MTHFD2L MUC4 MXRA5 MYBL1 NAA15 NEFH NKX3-1 NUDT6 NUP54 NUPR1 NVL ODC1 PAGE4 PAM16
PCF11 PCLAF PCNA PCP4 PCSK6 PDE10A PDGFC PDLIM3 PGAM1 PIEZO2 PIP PKP2 PLAAT3 PLEKHF2 PLXNC1 POLR3B PPARG PPP3CA PRDX2 PSMA6 PTGER3 PTGES PTGIS PTS PYCARD
RAP1A RAP2C RARRES2 RASL12 REEP1 REV1 RGS10 RNASE2 RORA RPS4Y1 RTN2 RWDD1 SCGB2A2 SCUBE2 SERPINF1 SERPING1 SETMAR SFRP4 SFTPB SH3BP4 SHROOM2 SHTN1 SIKE1 SIX1 SLBP
SLC20A1 SLC25A16 SLC38A1 SNAI2 SNRPG SNX10 SOWAHC SPTSSA SRM ST6GALNAC5 STK10 STK26 SUB1 SUV39H1 THAP12 TIMP1 TIMP3 TM9SF3 TMEM106C TMEM123 TMEM126B TMEM45A TMEM70 TMPRSS3 TOX3
TPSAB1 TRAPPC13 TRAPPC3 TRMT112 TSPAN15 TXNDC9 TYMS TYROBP UNC50 USP7 VCAM1 WASL WDR26 WDR7 ZCCHC10 ZCCHC2 ZMYM1 ZNF518A

Down-regulated or lower (248):
MAGEA3, MT1H, FAM107A, KHK, PCDH9, NDRG1, WDTC1, CDH17, GPM6A, PDK4, SKAP2, DNMBP, OLFM4, APOLD1, CYB5B, WIPI1, GLUL, PRKCA, EML4, FOSL2, KCNJ2, ALDOB, ACLY, HPGD, RNF167,
KLF9, MYB, CSRP2, ADCY3, PRKCQ, DDAH2, ALCAM, CLDN10, MT1F, SPRR3, PTGER4, IL33R, PCSK1N, TGM2, GSTP1, PODXL, PNMA2, CXCL1, SLC22A5, SLC2A3, PLSCR3, GNG11, COQ8A, AREG, KDM3A,
CXCL3, RASSF2, TNNC1, ERAP2, JPT1, SPINK1, ZBTB16, ST6GALNAC2, SERPINA1, CXCL6, RHCG, NRCAM, REG1B, ATP5PD, FGFR3, RBM34, SAP30BP, FBXL12, MME, SLC67A1, NAMPT, HMGCS2, MKNK2, ZNF185, UGT2B28,
LIF, SWAP70, GALC, PLPP3, SLC39A4, HEPH, GPRC5A, LGR5, TOX, SLC4A4, FMO2, CDK5RAP3, SPINT2, ADM, CNN2, STC1, NPHS2, CEACAM6, F3, STOM, SCD, MAP2K6, MS4A1, MYH14, UCHL1,
CAST, ITGB4, TNFAIP2, RHOBTB1, TNIP1, TCN2, FAM171A1, NOTCH3, RUBCNL, SEC14L1, LRP4, PTX3, LY75, F2RL1, PFKL, SOX17, PROM1, LXN, MAB21L2, GABRP, TTN, LYN, LGALS9, IGFBP4, INSIG1,
KCNJ16, SPRY2, LBH, GATM, CRNN, SLC17A3, KYNU, CDH2, CAVIN2, TACSTD2, CFI, TKT, CXCL8, NEBL, CXCL2, KLF2, PDGFD, NUP85, DMBT1, TRH, MMP12, ALDH3B1, NES, CYFIP2, DPEP1,
ZFP36L2, CALB1, ACTA2, DEFA6, DDIT4, CDKN1A, ALDH1A1, PDE4B, PDP1, BCL3, TGFBR2, PLAT, EEIG1, TM4SF1, MGLL, DNMT3A, TREM1, CD82, MAGEA6, SLC7A7, MT1HL1, LSS, ID4, ABLIM1, AZIN1,
STRA6, KRT19, ATF3, S100A7, REG1A, NHERF1, DEFA5, DAXX, BDH2, TYRP1, EYA2, TMEM47, PFKFB3, TRIOBP, LASP1, MED24, TFF3, IKBKE, MT1X, EPHB2, AKT3, FXYD2, CD59, SEL1L3, BIN1,
ISG20, REG3A, RARRES1, KDELR3, P2RX5, SLC47A1, TMEM94, KLF7, ADD3, CXCL5, TUBB2A, AHCYL1, TPBG, POSTN, ADAMTS1, WIF1, UBXN7, FGF1, IDH2, DLD, GPX2, ID3, SAT1, MYL3, SCD5,
RELN, MGAM, PDZK1IP1, MT1G, HP, LTA4H, MAN1A1, MDK, RRAGD, ACAA2, RCAN1, CX3CL1, FGFBP1, ALDOC, FABP7, MALL, SPAG5, DKK1, AKAP12, CUBN, PI3, WBP2, SERPINB6
